Organism: Homo sapiens
Source: Enrichr library LINCS L1000 Chem Pert
Set type: genes differentially expressed after treatment with a drug or compound
Resource: https://clue.io/

Up-regulated or higher (24):
- ATF3 (activating transcription factor 3)
- CFB (complement factor B)
- DLK1 (delta like non-canonical Notch ligand 1)
- EHD3 (EH domain containing 3)
- FADS3 (fatty acid desaturase 3)
- GPX1 (glutathione peroxidase 1)
- H1-0 (H1.0 linker histone)
- H2AC6 (H2A clustered histone 6)
- IDO1 (indoleamine 2,3-dioxygenase 1)
- MCL1 (MCL1 apoptosis regulator, BCL2 family member)
- MME (membrane metalloendopeptidase)
- MYO6 (myosin VI)
- NQO1 (NAD(P)H quinone dehydrogenase 1)
- ORM1 (orosomucoid 1)
- PHYH (phytanoyl-CoA 2-hydroxylase)
- PRDX2 (peroxiredoxin 2)
- RFX5 (regulatory factor X5)
- RND3 (Rho family GTPase 3)
- ROBO1 (roundabout guidance receptor 1)
- SCP2 (sterol carrier protein 2)
- SPON2 (spondin 2)
- SULF1 (sulfatase 1)
- TRPS1 (transcriptional repressor GATA binding 1)
- XK (X-linked Kx blood group antigen, Kell and VPS13A binding protein)

Down-regulated or lower (27):
- EMP3 (epithelial membrane protein 3 (MAM blood group))
- CALML5 (calmodulin like 5)
- CST6 (cystatin E/M)
- HLA-DQA1 (major histocompatibility complex, class II, DQ alpha 1)
- HLA-DQB1 (major histocompatibility complex, class II, DQ beta 1)
- NRN1 (neuritin 1)
- COCH (cochlin)
- VDAC1 (voltage dependent anion channel 1)
- FN1 (fibronectin 1)
- F2RL1 (F2R like trypsin receptor 1)
- ENO1 (enolase 1)
- CSGALNACT1 (chondroitin sulfate N-acetylgalactosaminyltransferase 1)
- PYCR1 (pyrroline-5-carboxylate reductase 1)
- KLK6 (kallikrein related peptidase 6)
- SPRY2 (sprouty RTK signaling antagonist 2)
- CAPN2 (calpain 2)
- KLK11 (kallikrein related peptidase 11)
- PROM1 (prominin 1)
- ZC3H15 (zinc finger CCCH-type containing 15)
- CA12 (carbonic anhydrase 12)
- PRKCH (protein kinase C eta)
- MTUS1 (microtubule associated scaffold protein 1)
- TSPAN7 (tetraspanin 7)
- PGAM1 (phosphoglycerate mutase 1)
- EGFR (epidermal growth factor receptor)
- DAPK1 (death associated protein kinase 1)
- PKM (pyruvate kinase M1/2)

Gene set: LJP008 HCC515 24H-I-BET-0.04
